# CRCGN015_HEPG2_48H:K04

Organism: Homo sapiens
Source: Harmonizome dataset Carcinogenome Chemical Perturbation Carcinogenicity Signatures
Set type: small molecule perturbation
Association: gene-small molecule perturbation associations by differential expression of gene following small molecule perturbation
Measurement: gene expression by L1000 assay

dimethoxane 98.8 um perturbation at 48 h in HEPG2 (Carcinogenome)

Increased expression (3):
P4HA2, P4HTM, UBE2A

Decreased expression (3):
- COG2 (component of oligomeric golgi complex 2)
- ALDH1A1 (aldehyde dehydrogenase 1 family member A1)
- TARBP1 (tRNA guanosine 2 -O-methyltransferase TARBP1)
